# CRCGN015_MCF10A.TP53.M_24H:H16

Organism: Homo sapiens
Source: Harmonizome dataset Carcinogenome Chemical Perturbation Carcinogenicity Signatures
Set type: small molecule perturbation
Association: gene-small molecule perturbation associations by differential expression of gene following small molecule perturbation
Measurement: gene expression by L1000 assay

2-(chloromethyl)pyridine.hcl 99.45 um perturbation at 24 h in MCF10A.TP53.M (Carcinogenome)

Increased expression (27):
WIF1, NR3C1, HBA1, PPP1R13B, CXCR4, SNX11, ACAA1, KDM5A, APBB2, HBB, KLHL9, AGR2, FBXO7, TIAM1, PECR, CADM1, MREG, RPS6KA1, MCUR1, PHKA1, HSD17B10, PKIG, SLC75A1, SFTPB, ERAP2,
CNIH1, ARAP2

Decreased expression (35):
TCTA HMG20B CLTB SPINK4 CLCA1 SGK1 EPHB6 ANKRD40CL KRT14 CIAPIN1 ATOH1 TUBB4A SLC17A7 CCL24 RNF44 MUC2 PIGR DUOX2 CDKL1 GCG MFSD12 RNF186 CHP2 TESPA1 BEST2
CLCA4 HSD11B2 PIH1D1 PEX5L ZG16 MAN2A1 KRT20 BTNL8 UGT2B17 HOXB9
